# BRD-A62057054_MDL 11,939_MCF7_6.0_h_10.0_um

Organism: Homo sapiens
Source: Harmonizome dataset LINCS L1000 CMAP Signatures of Differentially Expressed Genes for Small Molecules
Set type: small molecule perturbation
Association: gene-small molecule associations by differential expression of gene following small molecule perturbation
Measurement: gene expression by L1000 assay

Increased expression (8):
ALDH1A1, HOOK2, HSPA2, KLK11, LYN, PLEKHJ1, PTGS1, SHTN1

Decreased expression (9):
1060P11.3, ADIRF, C6orf62, CCL18, GPM6B, PLP1, SEMA6A, STOM, TGFBR2
